# MGS549 Human mixed sex deltoid muscle v many non muscle tissues GSE7307

Organism: Homo sapiens
Source: Enrichr library SysMyo Muscle Gene Sets
Set type: genes differentially expressed in disease samples or models against controls
Resource: http://sys-myo.rhcloud.com/

Up-regulated or higher (256):
PCMTD1, ALPK2, CNEP1R1, ZNF106, MYF6, OPTN, SYNPO2L, GDNF, SRL, COQ5, DGLUCY, CTD-2083E4.7, RP11-67L2.2, CHRAC1, RP11-517B11.7, LSM14A, NDUFC1, SLC49A4, TCEA3, EXOC6, SLC25A26, ADSS1, ASB8, USF3, RABGGTB,
GYS1, UBE3A, SMYD1, TRIAP1, BCO2, SVIL, HADHA, USP25, PPP1R27, OSBP, RPP25L, MIR1-1HG, DYRK2, POPDC2, GRB10, RNF34, SGCD, PPM1A, TRIM54, RP1-193H18.2, PPM1B, ACTN3, COQ2, PCNX1, PCBD2,
VGLL2, ACTA1, DDIT4L, UBR2, THAP1, FYCO1, EIF2B3, NARS2, SETD7, DLAT, PRDM10, TMEM38B, CACNA1S, VWA8, SGCA, TTC27, SCN4A, CAV3, NIPSNAP2, TACO1, LMCD1, SMTNL1, PLCD4, SMIM20, ITGB1BP2,
DYM, DHRS7C, DERL1, SLC19A2, MYOT, MYH7, CSNK2A1, SLC25A12, JPH1, CHCHD4, MRPS22, MYL3, PHKB, SYPL2, ANO5, MYL1, SMCO1, MRM2, HADH, TNNT1, IDI2, PYGM, RHEB, PPP3CC, CMYA5,
EMC6, ETFDH, ANKRD2, EIF4E2, MYL2, RP11-434B12.1, MIMS1, ART3, UBR3, MDN1, UCP3, VDAC3, APOBEC2, FBP2, ATF1, SQOR, SHQ1, COQ6, FSD2, PLPP7, ECH1, GTPBP8, MRPL39, ADSL, CKMT2,
CCDC43, NEXN, DCUN1D2, SLN, ATG2B, COQ7, CCDC127, GNPAT, MRPS18A, EIF2S2, COQ10A, SRRD, CKM, MRS2, MYOZ1, AGL, EGFLAM, ABCF1, PSMC2, RBM24, TNNI2, UTP11, LSMEM1, CASQ2, TSFM,
XPO4, PSME4, CUTC, NNT, NUP88, MYH7B, MIOS, TACC2, ATP5PB, METTL22, PKIA, ETFA, TMEM143, PPDPFL, PDHX, KPNA3, MCU, DDX59, KPNA4, UBE2G1, PPTC7, DET1, PPP2R3A, TMEM38A, COQ3,
AIMP2, NEDD4, NDUFAF6, ASNSD1, MYOM1, FHL3, DLD, FXR1, NEB, CUL5, PHKA1, MYLK2, PPP1CC, TSTD2, COX10, FEZ2, PGM1, WIPI1, RWDD2B, MB, HCCS, PREB, CASQ1, TNNC2, C10orf71,
TIMM21, HSDL2, DNASE1L1, POPDC3, FBXO32, USP13, SPPL2A, SMTNL2, IFRD1, GPN3, RTN4IP1, MYNN, PREP, MYOM2, RDH14, PFKFB1, PNPLA4, EIF3J, AP4E1, PGAM2, RPUSD4, SESN1, USP38, RBM18, HADHB,
UBE2B, USP28, USP24, FBXO40, OXSM, IP6K3, FITM1, HDAC4, TMCC1, SAMM50, HAPSTR1, RAB21, UBE2D1, LMO7, DNAJB6, EPM2A, CUL4A, ACTN2, SLC7A2, SYNC, XIRP1, CACNG1, WWP1, HRC, SLC25A34,
SMPX, CUL3, TBCE, SLC25A30, PUDP, SUCLG2

Study: GSE7307
